GPR137 knockdown 96h MCF7
Homo sapiens, Enrichr library L1000 Kinase and GPCR Perturbations

Set type: genes differentially expressed after knockdown, knockout, mutation or overexpression of the named gene
Resource: https://clue.io/

Up-regulated or higher (300):
ERICH1, SEMA4G, MAPK4, GGA1, ADAM22, SHCBP1L, DAO, RPL13A, DCAF1, CEP15, LYPLA2P1, DRD3, HYDIN, RPS3A, NR2E3, RGS12, XCR1, CYLC1, CCDC144A, LINC00588, CDON, GPR21, RCVRN, TEF, MYCT1,
RFX1, PIWIL2, USP49, MAGEC3, KCNJ10, PRSS50, OR2S2, ZNF460, LOC100287483, SLC25A42, ETV3, HOXA2, HTR7P1, GCM2, TOB1, OR3A3, TSBP1, PRRG3, PRO2964, MYEF2, NAG18, SPRYD7, NPY6RP, CDC14A, OR1E1,
LOC145678, CFAP46, SLC45A2, HOXD3, HHLA1, MROH9, IFT27, ACR, CACNA1G, PCDH12, TEX15, EIF3E, KRTAP4-7, FAM182B, ADARB1, RPL5, PURG, FZD5, MYH7B, ITGB1, SMIM2, OR10J1, RPL35, PCDHA6, MCF2,
VENTX, CCIN, CYSLTR1, ATXN3L, IFNA21, HNRNPA3P1, TNP2, GCKR, ACSBG2, GRIP1, SLC38A7, MC2R, MYCN, ASIC3, ARHGAP28, MROH7, USP2, GJC2, NRIP2, KLHL20, NPVF, SMCP, ESRRB, TRIB1, PLD1,
ASB4, HSPA1L, IFNA8, SLC28A2, LOC389906, CCKAR, MCF2L2, UTF1, HR44, GUCY1B2, GUCY2D, ZC3H7B, MAST2, PCDHGC3, ZNF221, SARDH, LAMB4, SLC4A10, AGRP, MMP19, KLF12, TRPC5, OR1G1, NUP214, EDA2R,
PGK2, SNTB2, GPR4, ROBO4, DLG1, COL19A1, AMACR, ODF1, MNMIP1, RS1, KLHL11, CMA1, SLC2A4, PDE7B, PMFBP1, ALLC, HNF4A, PRY, YY1, TSSK2, MUSK, EDA, OR7E156P, LOC1720, PDZD7,
HOXB8, KIR3DL1, APOL5, PLA2R1, VCPIP1, SLC26A1, MIA2, STAMBPL1, CDH20, HOXD9, PTH, RBMX2, LYZL6, AANAT, OPN1SW, CINP, GRK1, CNOT4, YY2, FBXO4, CRYBG2, NR5A1, USP29, RSPH14, ARHGEF15,
RPL7, OMP, INSL6, GK2, MC3R, H4C7, PIN1P1, LRIT1, WNT2B, ZNF407, ACTL7A, RAN, NEUROG3, OR10H2, IGHV5-78, POU6F2, OR11A1, SLC68A1, PPIAL4A, LOC220077, EVX1, TSKS, ADAM5, TTC21B, NPY4R,
CYLC2, CST8, B3GALT5, WNT6, PFKFB1, SPHK2, XIST, A4GNT, ENOX2, PKM, MEPE, UNC93A, KIF17, ADAM3A, CRHR2, TBX1, ZNF778, DUX1, GAB1, MIF, NOVA2, KIR2DL1, PITPNM3, TRPM1, NPHS1,
HEYL, GPX5, FAM186A, MYO3A, BMP10, PDGFB, CAPN10, GJA9, LZTS1, GRIN2C, SPMAP2, NCOR2, KRTAP9-9, KLHL35, CHRNA4, P2RX6, CSDC2, ZNF324B, ULK4, EEF2, INO80D, NTN3, CYP2U1, ADPRH, GPRC5D,
RBMXL2, LUZP4, SLC22A13, PDE5A, VIPR2, ANKMY1, SCRT1, GBX1, SP3P, KCNV2, CATSPERG, UBQLN3, PPARA, ITGA9, PABPC1, KCNE2, ALX3, CEACAM4, PAPOLB, PLSCR2, SEMA3F, SMAD5-AS1, SIX6, POM121L2, GPR135,
ADRA1A, LINC01587, PAX3, SEC14L3, SLC5A4, RPS16, KRTAP2-4, APBA1, PRRC2C, GPR173, MLANA, NRDE2, PHLDB1, ZNF749, LGALS13, SMG7-AS1, NOX3, CDADC1, H3-4, OGFOD3, TREH, ASMTL-AS1, KRT85, ZNF835, SLC22A11

Down-regulated or lower (300):
RABL6, CPLX2, SOX1, MLL4, ABO, MIP, AGAP2, CYP2R1, IL21R, EXOC6B, NME8, CSPG5, IKZF5, GLP1R, DUS4L, HCN4, ZNF639, ZIC4, SPI1, FBXO22, C3orf36, PDE6H, CACNA1S, TAS2R7, RC3H2,
TNN, KPNA1, DMC1, LRRC37BP1, MIR600HG, ACAP1, CLCN1, LOC100505960, KHDRBS2, PRO2012, TBC1D30, AMELY, NDST4, NCKAP1, ASS1, H1-6, ELL, FASLG, SLC28A3, NEUROD6, OR52A1, TNNI3K, RAB30, OTUD7B, RIF1,
RPS7, SLC30A5, TLX1, SLC15A1, CRH, BRINP2, HUNK, ADRB3, SPIN2A, LPCAT3, ZNF770, SLC66A1, REM1, FAM66D, TMEM209, PCNX1, ATF7IP, PDAP1, RAD52, MTOR, CYSLTR2, PCDHB17P, NDUFAF5, MATN1, RPL3,
CNGB1, EXOSC1, IRS4, S100A5, STK11, EEF1B2, FAM224A, ADAMTS8, LMX1B, RRP1, HAP1, HGC6.3, GP6, KANSL3, FRK, GSTCD, BTN2A3P, RGP1, PDC, PART1, ABCA11P, POLR1C, ERC2, MAGEA8, KCNH1,
TAS2R14, INSL5, HTR1E, RPL34, SLC19A4P, NPHP1, PNLIPRP1, GGA3, ERC2-IT1, GLMN, SMAD4, EMSY, MAU2, PMCHL1, ZFR, TIMM50, MYCNOS, KSR1, BRAF, HS3ST3B1, KIF24, SSX3, KCNK10, CCR6, MAGEB4,
CYB561, UBE4A, RPS6KA6, CXCR6, HRH3, CENPE, HLCS, SNHG3, NEU2, RNGTT, RPL12, TPT1P8, TGFB1, H2BC3, HTR7, MTMR8, DLD, TTC33, SOCS6, AFG2B, WNT8B, LOC646934, BLTP3B, ADAMTS20, SMR3A,
SHC3, NSD1, ASMT, LZTR1, E2F3, KRT83, ANKRD26, UNC13A, MAPK8, ARL4D, LIMD1, IFNA6, GABPA, FXR2, BAGE, RGS6, KEAP1, LOC100130331, OSGIN2, LRPAP1, MAN1A2, CFAP70, LMTK2, STYK1, PBOV1,
LOC400084, LMAN1L, CEBPE, NR6A1, CCDC57, AP4E1, SYT5, POLR3F, GCN1, EIF3J, PIK3C3, LRFN3, IL5RA, TTTY2, IL17A, ARFIP2, HTR2A, IGLV6-57, RANBP3, NHLH1, ZNF696, NOS2, AKAP5, NDEL1, NOP14-AS1,
OCLM, ZKSCAN5, ADGRV1, EEF1E1, LATS1, KIAA0319, BBS7, DCLK2, GNPDA1, RIMS2, SLC4A5, SCNN1G, LOC57399, PREX2, PUF60, PHTF1, TAS2R9, PKD1L1-AS1, KCNC3, LOC100507284, LINC01565, USH2A, GPR45, MRPS18C, IL24,
IL26, MINDY2, TAF5L, ZNF614, DTNB, MAP4K5, EPO, FZR1, ATP5ME, TM9SF3, TRGV5, SSX7, RDH8, ANKEF1, MAP3K2, PCDHB1, IMPG2, VDAC1, GART, RBP3, ADRB1, BMP5, PTGES2, DIO3, HMGB1,
DENND5A, AGO2, KYAT1, GPATCH4, TPI1, PRKAA2, POLG, GDAP2, FABP2, CCDC186, NCLN, DCC, IDI2-AS1, COPE, DNAH2, PLAA, YIPF4, XCL1, RPAIN, GABRG3, ANKS1B, PRDM5, RPS14, KCNA4, OR2B6,
KLF8, STRN3, PLAAT2, C13ORF41, TBL1Y, RAPGEF1, DRAP1, OR7C1, AIPL1, PCDHA9, RRP1B, GADD45GIP1, PDX1, ULBP1, TUBAL3, SLC25A30, PLEKHG3, PRPF38B, TBX6, DCAF17, PTPRJ, CNGB3, ATP6V0A2, RRH, NABP1
